# Il-13 Pbmcs Il-13R Antagonist GSE79027 1

Organism: Homo sapiens
Source: Enrichr library RNAseq Automatic GEO Signatures Human
Set type: genes differentially expressed between conditions of a GEO RNA-seq study

Up-regulated or higher (250):
ABCD1, ACAD10, ACE, ACOT9, ACP2, ADAM17, ADISSP, AHRR, ANO10, ANPEP, ANXA4, AP1S2, AP3S1, ARPC2, ARPIN, ATP13A3, ATP2B1, ATP6V0A1, ATP6V0C, B3GNT5, BAHCC1, BCL3, BID, BORCS7, BPNT2,
C3, C3AR1, C6orf62, CALM2, CAPZA2, CARD6, CCDC112, CCDC6, CCDC88A, CCL2, CCL22, CCL3, CCR1, CD163L1, CD209, CD276, CD81, CDKN1A, CERS6, CHKA, CLEC7A, CLIC1, CLTC, CMKLR1, CNGA1,
COA7, COL8A2, CORIN, COXFA4L3, CSF1R, CSF2RA, CTD-3138B18.4, CTNNA1, CTNND1, CTTNBP2NL, CXCL5, DAP, DEPP1, DMXL2, DNAJB5, DNAJB6, DNAJC25, DNAJC3, DOCK1, DOCK4, DPYSL2, DSC2, DSE, EGR2, ELK3,
EPHB2, ESPL1, ETV6, F13A1, FAH, FAM20C, FAM91A1, FAT2, FGD6, FMNL3, FPR3, FSCN1, FTH1, FUCA2, GALNT4, GCNT1, GFRA2, GNB4, GNG5, GPD2, GPR68, GSN, HEATR3, HLX, HOMER2,
HS3ST1, HSD3B7, HSF4, IFNGR2, IL18BP, IL1R2, INTS12, IQGAP1, IQGAP2, IRAK3, IRF8, ITGA1, ITGAX, ITPRIPL2, JKAMP, JUP, KCNIP2, LACTB, LAMP3, LILRA6, LILRB1, LILRB2, LILRB4, LIMS3, LPAR6,
LRP12, LRRC37A15P, LSM1, LZIC, MACROH2A1, MAGT1, MAP3K8, MARCHF1, MARCKS, MB21D2, MBOAT2, ME2, MMP14, MMP9, MOB1A, MPEG1, MRAS, MYO10, NADK, NAMPT, NCF1, NCF1B, NCF1C, NECTIN2, NEK6,
NFXL1, NIPAL1, NR1H3, NRIP1, OSCAR, P2RY6, P4HA1, PAK1, PBX3, PDLIM5, PEA15, PIK3AP1, PLA2G4A, PLBD2, PLEKHO1, PLXNC1, POLQ, PPFIBP2, PPID, PRDM1, PRKCD, PTGIR, PTGS2, PTPRJ, PTPRO,
PUS3, QKI, RAB10, RAB13, RAB39A, RALB, RAPH1, RASSF4, RB1, RBM47, RCBTB2, RDX, RELB, RELT, RGL1, RGS1, RIN2, RNF19B, RP11-552F3.12, RPL36A-HNRNPH2, RTN4, S1PR2, SAMHD1, SBF2, SCARB2,
SDC3, SECTM1, SEMA3A, SGPP2, SHLD2P1, SIGLEC15, SIPA1L2, SIRPA, SLC11A2, SLC15A3, SLC25A24, SLC31A2, SLC6A12, SLC7A7, SLC8A1, SLIRP, SNX2, SNX8, SPPL2A, SPTSSA, SSR1, THOC7, TLR7, TMEM106A, TMEM254,
TMEM51, TMEM52B, TMX1, TOR4A, TPP1, TSPAN33, TUBB6, TXLNB, UBAC2, UBE2E1, UNC93B1, VAMP3, VMP1, VPS26A, WI2-1896O14.1, WNT5B, WSB2, WWP1, ZBED1, ZBED8, ZMIZ1, ZNF117, ZNF20, ZNF331, ZNF385A

Down-regulated or lower (250):
AC245100.1, ACAD11, ACSS1, ACTG1P3, ADAMTS6, AGFG2, AGL, AKAP19, AKTIP, ALS2CL, AMIGO1, ANKS6, ANTXRLP1, ANXA13, AP1G2, AP4B1, AQP3, ASB16, ATAT1, ATG16L1, ATP8B2, AZIN2, BCDIN3D, BCL11B, BIN2,
BLOC1S5-TXNDC5, BOLA3, BTN3A1, BTN3A3, BUB3, C10orf95, C11orf21, C12orf57, C15orf40, C1RL, C2orf42, CA14, CACNA1A, CACNA1I, CACNB1, CAMK2G, CATIP, CCDC88C, CCR4, CD2, CD247, CD3D, CD3E, CD3G, CD5,
CD55, CDC25B, CHD6, CHMP7, CNDP1, CREBZF, CSRNP2, CTD-2192J16.17, CTLA4, CTNNA2, CTSW, CX3CR1, CYFIP2, CYTH1, DDX39B, DLG3, EIF4B, ERN1, ETS1, EXOSC2, EXOSC6, EZR, F5, FAM117A, FAM76A,
FAR2P2, FBXO32, FOXP1, FYN, GBA1LP, GDPD5, GNG2, GNLY, GPA33, GPRASP1, GPX2, GRAP2, GZMA, GZMK, H2AC11, H2BC26, H2BC9, HABP4, HAUS5, HCG4P5, HEBP2, HEXIM1, HLA-F, IFRD1, IGSF9B,
IL11RA, IMPDH2, INPP4A, ITGAL, ITGB7, ITM2A, JADE1, LAX1, LCK, LGSN, LIPH, LOXL2, LRIG1, LRRC61, LRRC75A, MAL, MARCHF8, MPP7, MPZL3, MRNIP, MSI2, MYH10, NBPF11, NIPAL3, NKG7,
NLRP6, NOS3, NPR3, NRCAM, NSMCE3, NSUN5P1, NUDT16L2P, OTUD7B, P2RY10, P2RY8, PAM, PATL2, PDE4D, PFKM, PGGHG, PIGX, PILRB, PINLYP, PLCXD2, PLEKHG3, PMAIP1, POLR3E, POU6F1, PRF1, PRKAB2,
PRKCH, PRKCQ, PRR3, PTGER4, PTPRCAP, PYGM, PYHIN1, RAB33B, RAB39B, RAB3B, RABEPK, RABL2B, RASGEF1A, RASGRP2, RBBP9, RBL2, RBM6, RDH5, RETREG1, RND2, RNFT2, RP11-849H4.2, RP11-864I4.1, RPL13, RPL13A,
RPL27A, RPL3, RPL35A, RPL36, RPL37A, RPS19, RPS21, RPS6, RRP12, RRP7BP, RUMY4, SAFB2, SDR42E1, SEC14L6, SEC31B, SELL, SEMA4F, SERGEF, SETD6, SFMBT1, SFSWAP, SH3BP5, SINHCAFP3, SIT1, SLC25A45,
SLC41A1, SMYD2, SNHG32, SOX13, SPAG5, SPICE1, SPN, SRSF5, SRSF8, STAG3L5P, STARD9, STAT5B, STIM2, STK38, TAL1, TCEA3, TCL1A, TGFBR3, TMC8, TNFAIP3, TNFRSF18, TOB1, TOMM7, TOP2A, TP53RK,
TRAC, TRAF3IP2, TRAV17, TRBC1, TRBV27, TRBV5-1, TRGV8, TRIB2, TRIM32, TSLIG2, TSSK3, TUBA4A, UCK2, USP28, VIPR1, WDR31, WDR97, YAE1, YPEL1, ZFP42, ZNF16, ZNF514, ZNF718, ZNF737, ZSCAN32

Study: GSE79027
